TRABD
Homo sapiens, CM4AI KOLF21J CRISPRi Gene Perturbation Atlas, Harmonizome

Up-regulated genes (245):
AARSD1 ABCC11 ACBD4 ACSM2A ADAD2 ADARB1 ADAT3 ADGRG1 ADRA1D ADRB2 AKR1B15 ANKK1 AP1M1 AP3B2 APLN AQP6 ARHGAP36 ATP13A4 ATP13A5 ATP6V0C AVPR1A BCO1 BPIFB1 BTAF1 C11orf52
C1orf167 C21orf91 C7orf57 CAPN8 CAPSL CARNS1 CATIP CBLIF CCER2 CD80 CDH5 CERKL CFHR5 CHRND CIBAR2 CIRBP CLDN14 CLK2 CMA1 COX8C CPHXL2 CPLX1 CSAG3 CSPP1 CST4
CTAGE9 CUTA CXCL2 CYSRT1 DGCR6 DLK2 DLL4 DMRT1 DNAL1 DNASE1L1 DOK2 DUSP10 DYNC1I1 EDN1 EIF2S2 EIF3L ELAVL3 ENPP3 ENTHD1 EPHA3 EPHA8 ERAS ERICH6B ERVW-1 FAM169A
FAM9B FBXO40 FGR FNDC9 FOXD1 FOXP1 GABRA4 GAD1 GALNT11 GBP6 GDF6 GDPD3 GH2 GINM1 GJA10 GNAT2 GOLGA8R GPR26 GPRC5A GRAPL GRM6 H2BC12L HABP2 HBB HEATR9
HHLA1 HILPDA HLA-DPA1 HLA-G HMX3 HTD2 IDI2 IDUA IL17REL IL9R ITSN2 KCNK4 KCNS2 KLF4 KLK3 KRT17 LAMP5 LGALS9 LMX1B LNP1 LOC122539214 LOC124903233 LOC124903317 LRRC24 LRRC3
LRRC36 MAB21L3 MAG MB MCOLN2 MIA MINDY4B MLXIPL MRPL27 MX1 MYO1G NCAPH2 NDRG1 NPR3 NT5C NUDT5 OASL ODF1 OLFM4 PATE4 PCDHGA1 PCDHGA12 PCID2 PFDN1 PFKFB1
PGAM2 PHOX2A PI16 PLCXD2 PLK5 POTEI POU2AF1 PRF1 PRR4 PRRX1 PRSS36 PRXL2B PSMA6 PSMA8 PTGDR2 PTP4A1 PTPRC RAD51AP2 RASL10A RBBP8NL RELT RPL24 RPS13 RPS5 RTL5
SBK3 SCEL SCHIP1 SCX SEPHS2 SETSIP SHC4 SHOX SIGLEC5 SLC15A5 SLC17A2 SLC25A31 SLC25A41 SLC45A2 SLC6A12 SLC6A19 SLCO2B1 SMCO4 SMIM40 SMLR1 SMPD1 SNTN SOCS7 SOWAHD SPACA3
SPATA18 SPDYE9 SPMIP3 SPN SPRR2F ST8SIA2 STAC3 SULT1B1 SYNJ2 TARBP1 TCEA3 TGM4 THBD TIGD3 TLE6 TLNRD1 TMEM100 TMEM275 TMEM31 TMPRSS6 TNXB TPTE2 TRPM1 TSLIG1 TTC9B
TUBA4B TUBB8 TUT1 TWIST1 TXNDC8 UBA3 UCMA UFSP2 USP26 VCX3A VTN WFDC6 WNT16 ZBED6 ZNF281 ZNF317 ZNF396 ZNF541 ZNF621 ZNF804A
